Gene set: mephenesin-3675
Species: Homo sapiens
Database: Harmonizome dataset CMAP Signatures of Differentially Expressed Genes for Small Molecules
Set type: small molecule perturbation
Association: gene-small molecule associations by differential expression of gene following small molecule perturbation
Measurement: gene expression by microarray

Increased expression (98):
- AAMDC (adipogenesis associated Mth938 domain containing)
- ACKR5 (atypical chemokine receptor 5)
- ADGRA2 (adhesion G protein-coupled receptor A2)
- ALX4 (ALX homeobox 4)
- ANXA10 (annexin A10)
- ARSA (arylsulfatase A)
- BMP2 (bone morphogenetic protein 2)
- CACNA1I (calcium voltage-gated channel subunit alpha1 I)
- CCDC57 (coiled-coil domain containing 57)
- CD5 (CD5 molecule)
- CD82 (CD82 molecule)
- CDK18 (cyclin dependent kinase 18)
- CNGB3 (cyclic nucleotide gated channel subunit beta 3)
- CR1 (complement C3b/C4b receptor 1 (Knops blood group))
- CXXC4 (CXXC finger protein 4)
- CYP2A7 (cytochrome P450 family 2 subfamily A member 7)
- DGCR2 (DiGeorge syndrome critical region gene 2)
- DHRS12 (dehydrogenase/reductase 12)
- DIO2 (iodothyronine deiodinase 2)
- DNAAF1 (dynein axonemal assembly factor 1)
- FBXO21 (F-box protein 21)
- FGFR4 (fibroblast growth factor receptor 4)
- GPLD1 (glycosylphosphatidylinositol specific phospholipase D1)
- GPM6A (glycoprotein M6A)
- HLA-DMB (major histocompatibility complex, class II, DM beta)
- HOXB6 (homeobox B6)
- HR (HR lysine demethylase and nuclear receptor corepressor)
- HS6ST1 (heparan sulfate 6-O-sulfotransferase 1)
- IFIT3 (interferon induced protein with tetratricopeptide repeats 3)
- IGSF9B (immunoglobulin superfamily member 9B)
- IL1RN (interleukin 1 receptor antagonist)
- INHBE (inhibin subunit beta E)
- IRF4 (interferon regulatory factor 4)
- IRS4 (insulin receptor substrate 4)
- ITGA7 (integrin subunit alpha 7)
- KERA (keratocan)
- KIAA0319L (KIAA0319 like)
- KLF13 (KLF transcription factor 13)
- KRIT1 (KRIT1 ankyrin repeat containing)
- LAT2 (linker for activation of T cells family member 2)
- LPA (lipoprotein(a))
- LPAR4 (lysophosphatidic acid receptor 4)
- LRRTM2 (leucine rich repeat transmembrane neuronal 2)
- LYL1 (LYL1 basic helix-loop-helix family member)
- MEGF6 (multiple EGF like domains 6)
- MEOX1 (mesenchyme homeobox 1)
- MINDY1 (MINDY lysine 48 deubiquitinase 1)
- MLC1 (modulator of VRAC current 1)
- MMP25 (matrix metallopeptidase 25)
- MPPE1 (metallophosphoesterase 1)
- MUC7 (mucin 7, secreted)
- N4BP2L1 (NEDD4 binding protein 2 like 1)
- NAB2 (NGFI-A binding protein 2)
- NCLN (nicalin)
- NME5 (NME/NM23 family member 5)
- NR4A2 (nuclear receptor subfamily 4 group A member 2)
- NTF3 (neurotrophin 3)
- NTNG1 (netrin G1)
- ODAD2 (outer dynein arm docking complex subunit 2)
- OGFR (opioid growth factor receptor)
- OR2F1 (olfactory receptor family 2 subfamily F member 1)
- PATJ (PATJ crumbs cell polarity complex component)
- PCP4 (Purkinje cell protein 4)
- PDE2A (phosphodiesterase 2A)
- PDE4B (phosphodiesterase 4B)
- PIK3R5 (phosphoinositide-3-kinase regulatory subunit 5)
- PKNOX2 (PBX/knotted 1 homeobox 2)
- PLA2R1 (phospholipase A2 receptor 1)
- POU3F4 (POU class 3 homeobox 4)
- PPIL2 (peptidylprolyl isomerase like 2)
- PRDM14 (PR/SET domain 14)
- PRLR (prolactin receptor)
- PSG4 (pregnancy specific beta-1-glycoprotein 4)
- PTGDS (prostaglandin D2 synthase)
- RAPGEF5 (Rap guanine nucleotide exchange factor 5)
- RBBP9 (RB binding protein 9, serine hydrolase)
- RIMS2 (regulating synaptic membrane exocytosis 2)
- RIPOR2 (RHO family interacting cell polarization regulator 2)
- ROBO4 (roundabout guidance receptor 4)
- RUNX1 (RUNX family transcription factor 1)
- SH2D3A (SH2 domain containing 3A)
- SH3BP2 (SH3 domain binding protein 2)
- SLAMF8 (SLAM family member 8)
- SLC6A11 (solute carrier family 6 member 11)
- SOCS7 (suppressor of cytokine signaling 7)
- STARD8 (StAR related lipid transfer domain containing 8)
- TACSTD2 (tumor associated calcium signal transducer 2)
- TAGLN3 (transgelin 3)
- TBL1Y (transducin beta like 1 Y-linked)
- TBX5 (T-box transcription factor 5)
- TLX2 (T cell leukemia homeobox 2)
- TOP3B (DNA topoisomerase III beta)
- TPM3 (tropomyosin 3)
- TUBA4B (tubulin alpha 4b)
- VPS53 (VPS53 subunit of GARP complex)
- WNT16 (Wnt family member 16)
- ZCCHC14 (zinc finger CCHC-type containing 14)
- ZFP64 (ZFP64 zinc finger protein)

Decreased expression (97):
MTMR12 FAAP24 RPA4 IFT81 PRR4 TFCP2L1 RNFT1 FLJ21369 GAN AMT ENO3 NIPAL2 NPHP1 GABRB2 ZNF528 IFI6 MTNAP1 C8orf44 CORO2A ERO1B HNRNPA3P1 VN1R1 GRPR COX6A2 TMSB15A
H3C8 PXMP4 GUCY1B2 TRABD RNF122 PDE12 ZNF84 ZNF428 RAB33B NEK11 ARHGEF6 BCL11B OSMR STAG3L4 FGL1 CCDC71 H4C4 SMO CYB5R4 PODXL2 EIF5A2 ZC3H12A LOC157562 GNG7 PMCHL1
RASL11B ENTPD7 TMEM212 PER3 NDRG4 ZFP69B RNASE4 TNFSF12 KIFC3 IQCC PIM2 GPR19 CES3 ADPRM ZNF230 SLC46A3 CDHR2 CXCL3 NFKBIL1 INO80D ABHD8 SLC68A1 SIGLEC15 TRIM25 NDE1
MMP3 CLDN11 PRR15L ZNF639 H2BC11 MAP3K2 NID2 ABHD17B EXOC6B HSD17B1 SCML2 KDM7A F3 ZNF227 CAMKMT SERPINI1 ARC ZNF768 H4C5 KRT8P12 C1R CCDC85C
